Organism: Homo sapiens
Source: Harmonizome dataset GEO Signatures of Differentially Expressed Genes for Kinase Perturbations
Set type: kinase perturbation
Association: gene-kinase associations by differential expression of gene following perturbation of kinase
Measurement: gene expression by microarray

Increased expression (300):
NHERF1, ELAVL2, GPR87, IRX2, SH3RF1, ZNF365, RRAGB, LHX1, TMEM255B, LMNB1, ADAMTS12, CSRP1, LIMS2, FHL1, MTUS1, PSMA8, RGMB, ASCL3, GATA3, HERC2, PLB1, NOL3, DIRAS2, CHMP7, INPP5A,
DAPP1, BCL2, NACC2, HOXD13, FZD3, IL20RA, EFNA5, DUSP4, ELP4, KIF1B, PLEC, GIGYF2, CUL9, DUSP16, SLC12A7, BID, TBC1D2, PPM1H, GALNT17, SCIN, COL4A1, PHEX, TOR1AIP2, SORT1, TCF7L1,
GCA, ZNF616, PPP1R14A, SEMA3G, THG1L, MBOAT2, TOLLIP, CSGALNACT1, C1QTNF2, SPATS2L, DGKH, CTNND1, STX3, ANG, TMEM164, SNURF, APOBR, TMTC2, ROBO1, CXADR, CDC42BPA, SLC2A1, PBX1, CAMK2D, MAGEH1,
PJA1, C11orf52, PLAG1, ZBTB46, RFTN1, C6orf47, IFI16, TRIM21, EBF3, ACTA2, C14orf119, NUAK1, RRM1, BCL2L1, ADGRB2, FBXL7, FLT1, MPPED1, SERPINI2, FRMD5, GLRX, RBM47, CGNL1, GATA6, TTBK2,
LCN12, PHOSPHO2, TNS1, SERINC4, SLC2A13, SALL4, SHROOM2, MAP2, SLC4A3, KHDRBS3, RO60, ITPR3, GLT8D2, HS6ST1, ZFAND6, H2BC15, MOV10, RBFOX1, CEMIP2, PARM1, PRUNE2, AKAP12, FGF9, SH2D1B, PRAG1,
VSX1, THSD4, DLGAP5, IGSF9, IGFBP7, RLF, THSD1, UPF1, MAST4, TEAD2, GPATCH11, EMC10, ERICH1, CCDC68, RIBC2, CTDP1, SNRK, COL18A1, GPR146, PRKG1, NPAS4, ATP8B1, TXNDC11, TLN2, SYS1,
ATP12A, LURAP1L, TSC22D1, DPF3, CCDC171, GULP1, DICER1, STRBP, THSD7A, CEP128, ZFP64, PHRF1, JDP2, DPEP2, LYPD6, NOXRED1, NRP2, CDK14, KANK1, MID2, ZBTB7C, MEF2C, ACTA1, DSTYK, NDN,
HIPK2, VPS39, KDM7A, XPO6, PRKD3, LONRF1, MACC1, CTSW, RPP14, RICTOR, ADAMTS1, SCAND1, COPS8, KRT8, C5orf46, IFFO2, MARF1, MYO1E, GNG8, CAPN2, AFAP1L2, KCTD12, EGFR, OGFR, PTPRQ,
LRRC18, IGF2BP3, STC2, RAPGEF1, SFT2D2, ZNF595, SNX29, BDNF, MID1IP1, PLCH1, KDM5B, UBN2, MACROH2A1, SIGLEC10, ELK4, PITPNM2, ATF5, PCSK6, FBLN2, CMA1, EFCAB11, NPR3, ARHGDIB, DBNDD2, FZD7,
FEZ2, KCNK1, GPNMB, AIF1L, CMAS, MGMT, RBPMS, ELF4, TMEM145, ICA1, CACNB2, FGD3, ARPC4, GALNT18, ZNF778, SH3GLB1, ZC3H10, ST6GAL1, CCK, LRRFIP1, PDPN, C1orf115, ARPC5, RAB24, TSPAN2,
NTN4, DUSP6, FAM168A, CRYZL1, STK39, ARL5A, ARHGEF6, KIFAP3, MIDN, PGGT1B, NID2, GRID2, TENT5A, KLHL14, SOX11, MED21, FGFR2, NKX6-2, NAPA, KLHL42, SYTL3, GUCY1A2, CLN3, NECTIN2, ZNF471,
CPNE9, OR52A1, DDO, ATP13A3, PLEKHA5, IFT43, HOXD9, SMARCC2, LAMC2, NDFIP1, TGM2, SOCS2, ANXA6, KY, SRGAP3, BIK, RC3H2, SEPTIN6, PALM2AKAP2, ZNF467, SULF1, SEMA6A, PXDC1, CIMAP1B, MGLL

Decreased expression (300):
MAPK12, HOXC6, IL7, PRDX2, PSMB6, IL15RA, CC2D2A, TBX3, LRRC57, KIRREL3, ZNF496, RHOD, CPT2, NDE1, MLLT3, CPTP, SMCO3, EIF2B1, UTP18, CENPO, RASL12, SUMF2, SOBP, LHX9, IL15,
SLIT3, ULK2, TFAP2A, GJB3, TOGARAM1, UNC13C, CMBL, ADCY7, AHCY, SLC35B3, MAK16, RNF11, WDR46, GSDME, COQ10B, CRABP1, DTNA, SOX12, ENTPD5, PI4K2B, HTRA1, FSTL3, ARAF, GLCE, LAMTOR3,
GFI1, TANC2, PTGIS, SCO1, TMEM237, SLC11A2, LPL, HHAT, ZNF207, GCN1, PTPN4, CAMKK2, HOXB7, BMP2K, DZANK1, SUPT3H, RAB28, NFKB1, UFSP2, FRYL, SMYD5, CENPM, SOX5, CREB3L1, ZNF410,
GTPBP10, GNPNAT1, H2AJ, CSRP2, USP26, TMEM134, GIT2, OXA1L, TEX261, AMELY, SUGP2, PPP2R5E, KCNK6, DNAJC3, SEMA4F, PGBD1, SOX21, NR1I3, KCTD15, PPP1R35, ATG3, GCNT1, ZNF443, ESM1, ERCC6L2,
LRBA, WDR20, GGACT, DZIP3, SPHK1, MNS1, TMEM70, RAP1GAP, SHROOM1, FAM216A, VIL1, CEP250, CDC23, TUBD1, ZNF608, TMEM169, RIPOR2, POP5, SHC4, RNF135, XCR1, SLC46A3, NUDT7, HOXC9, PHLDB2,
PFKL, TBL2, EMX2, IL33R, OCIAD1, ALG9, FOXP3, RELN, SOX2, SIPA1L1, CDC20, MAPK15, NIBAN1, TIMP1, OTUD7B, CRLF3, ENTPD4, ANGPTL4, HEY1, RMDN3, ENTREP3, ANAPC7, DTYMK, TMCO1, GOLGA3,
UBA1, SH3BGRL2, IFT74, EMB, ETS2, NSUN5, CBR3, PLEKHB1, PAFAH2, CST6, ABHD8, KLHDC4, SGCB, TMED10, ADORA2B, FKBP11, ZDHHC16, STAB1, SCRN3, NEK11, GAS7, CHIC1, WNT10A, ZDHHC6, GPR153,
PSMD5, CA12, AKT2, USP1, CLIP4, TRAF1, EPHA3, GGA3, IL22, TRAPPC12, GPSM2, IFI30, TREM1, RAB33A, NOL6, ARHGAP10, RNF19B, UQCC1, EGF, LPAR3, ANTXR2, RYR2, NAPEPLD, MRPL3, ZBED5,
MYPN, FBXO5, SEMA5A, CHST11, ACTR5, WNT4, KRT39, SORCS2, IQSEC1, MYO1B, DCAF7, CTSC, BABAM2, POFUT3, MRPS24, MCC, CRTAM, RAPGEF6, SOX7, H3C13, BATF3, AGMO, RNF157, RGN, MEIOC,
CABCOCO1, PEX11A, VAV2, APBB1IP, CXCL12, TNFRSF1B, NMRAL1, RGS17, KHDC1L, MAN2B1, CDCA4, SBDS, IQGAP2, NAA11, PGLYRP4, POLG2, FOXRED1, CHERP, MPRIP, NDUFS7, MPG, DNAJC30, RNF138, ORC1, SPATA25,
OXT, SYN1, LRRC39, EDIL3, CDK10, GLTP, CDK5R1, PDS5B, TMEM65, MMP16, RSPH1, RMND1, POP4, BAG4, CCDC182, THNSL2, C12orf43, TTC39C, ZNF655, SLC12A9, CWF19L1, REG1A, ZHX1, UBLCP1, RBBP9,
ULK1, PDLIM4, TCEANC2, KCNAB1, PTCD2, POLDIP2, RAD23A, LRRC8D, PNRC1, UMPS, GRB14, B4GALNT1, LTBP4, KLK13, DTWD1, PCLAF, RIOX2, KREMEN1, CHRNB4, CCNG2, EPHB2, THEM6, BBS10, SEH1L, SPACA7

Set: ULK1_knockout_197_GSE60778
Study: GSE60778
Link: http://www.ncbi.nlm.nih.gov/geo/query/acc.cgi?acc=GSE60778
